# CRCGN015_MCF10A.TP53.M_24H:K23

Organism: Homo sapiens
Source: Harmonizome dataset Carcinogenome Chemical Perturbation Carcinogenicity Signatures
Set type: small molecule perturbation
Association: gene-small molecule perturbation associations by differential expression of gene following small molecule perturbation
Measurement: gene expression by L1000 assay

tris(2-chloroethyl) phosphate 33.43 um perturbation at 24 h in MCF10A.TP53.M (Carcinogenome)

Increased expression (18):
ST3GAL5, SNAP25, SPAG4, GHR, STMN2, WIF1, SYT1, TAGLN3, PECR, SV2B, NSG2, HBB, PCSK2, DDR1, CAPN1, APIP, SNAP91, PDLIM1

Decreased expression (14):
- NPDC1 (neural proliferation, differentiation and control 1)
- SLC35F2 (solute carrier family 35 member F2)
- PSMB8 (proteasome 20S subunit beta 8)
- PCCB (propionyl-CoA carboxylase subunit beta)
- ADI1 (acireductone dioxygenase 1)
- PMM2 (phosphomannomutase 2)
- CLPX (caseinolytic mitochondrial matrix peptidase chaperone subunit X)
- ELAC2 (elaC ribonuclease Z 2)
- SGK1 (serum/glucocorticoid regulated kinase 1)
- KDM3A (lysine demethylase 3A)
- ERC2 (ELKS/RAB6-interacting/CAST family member 2)
- KCNK1 (potassium two pore domain channel subfamily K member 1)
- TSPAN3 (tetraspanin 3)
- RUVBL1 (RuvB like AAA ATPase 1)
